Perturbed factor: TP53 (DataSet_01_37)
Organism: Homo sapiens
Source: KnockTF
Method: differential expression after knockdown or knockout of a transcription factor or cofactor; direction is not given

Most changed genes, in the source's order (500):
IFIT1, IFI27, PNPLA1, PXDNL, TOX2, DHX58, ISG15, TNFRSF17, BNIPL, DYDC1, TUBB2B, ADGRL4, DEFB129, MYH1, MX1, PMS2P4, HBM, TSLP, KIF2B, GALP, IGSF11, BTBD16, BCHE, CABCOCO1, RHBDL1,
IMPG1, DPEP1, SMPX, TMEM38A, IL18R1, C20orf96, IL17B, RGN, OAS1, FAM9A, CCDC24, BTNL8, C7orf57, GSTA3, BST2, CD69, DNMT3L, C1orf87, XKR4, GSPT2, HSF5, LOC1720, CCDC102B, B3GALT2, SAXO2,
TMEM72, CDC14C, TBX4, FGF23, UTF1, LINC01600, THSD7B, HOXA5, SOSTDC1, KRT83, IFI6, BMPER, LOC283038, KCNQ1DN, CFAP299, FABP4, VIP, GPR171, MEOX1, PDZD9, PPDPFL, POU4F3, CUBN, OBP2B, C1QA,
LRIT1, CLCA1, RGS1, GIMAP2, TP53, CYMP, SNORD114-3, ATP5MF, CLEC4F, EPHX3, GFI1, SLC7A10, ATP8B4, ROR2, DDX19B, PSORS1C3, ASB11, NTF3, STMN2, RGS2, SYNPR, ATP4A, LRRC25, SPATA12, NPBWR1,
IFI35, CDH16, NR2E1, POLL, PCDHA2, CRTAM, ANXA1, LMAN1L, ZNF649, FAM43B, HCG4, ANKLE1, IZUMO2, GLTPD2, PYDC1, SAMD9, WFDC1, NRSN2, SMTNL1, DDX4, OTC, CCR8, IRF9, OAS3, SLC22A12,
RAG2, PNLIP, ENPP6, LGSN, CYS1, GRP, PRSS33, SLC4A3, COXFA4L2, CYP26B1, XAF1, SPI1, KRTAP3-1, DSCR8, DRD3, ABLIM3, HPD, TCP10L3, SHISA6, HOXD12, BTF3P11, PCDHGA9, PKHD1L1, DEFB132, PARP9,
FXYD6, HYDIN, ZNF474, AQP11, LOC284294, VENTX, OPRD1, UMOD, C19orf18, SLITRK1, GPR143, ODAD1, AIRE, YJEFN3, EGR3, ADAMTS19, TGM7, TRIML2, PLIN1, OCA2, TULP1, CPA6, RAB4B, PLAC9, OR6W1P,
IZUMO1, GCM1, LAG3, STPG4, LRMDA, CYP4F2, ZNF461, SERPINA10, SPATC1, MYL7, SLC38A11, ZNF517, LINC02909, RBP7, GIMAP6, DSC1, DUSP2, PPFIA4, RAMP3, ANP32D, KBTBD11, AURKC, ZCCHC13, AKR1C4, OLFML3,
ZNF154, XAGE3, CRYGA, KIR3DL1, KLRA1P, MYH3, TMEM158, DAPK3, LRRN1, SLC22A1, SIGLEC10, KRT84, OPCML, ZNF521, BHMT, TTR, SH3GL2, WNT9B, CREG2, IFITM1, FSIP2, FGF19, IFIT2, MUC2, BTLA,
NALF1, CLDN2, CCL20, SULT4A1, FIMP1, ZNF90, CAGE1, CA2, RPS8, NIPAL4, CEBPE, DCC, DMRTB1, ZNF549, GDF5, FLJ16779, LOC100128288, MRGPRF, GLOD5, PIK3CG, CXCR6, TNFSF18, MSH4, HYAL4, NEMP2,
WDR88, TFDP3, FGFBP1, TRIM58, SLC6A18, TMEM117, CDKN2A-AS1, PDILT, SDS, IRF7, CXorf58, MMP27, GCG, METTL27, LINC02878, ZSWIM4, TRPC7, MDGA2, SIGLEC7, CDH12, ATXN8OS, KCTD19, IL25, FZD10, CD37,
SEC14L3, CYP27C1, HAMP, KCNK12, LINC01587, TAAR1, TNIP3, CPN2, FGF3, FOLR3, CDH9, TESC, FABP5, EDA2R, KCNH8, IL9, ASTN1, DIRC3, ACTL7A, ASPN, FNDC8, CCT8L2, ISLR, NRSN1, C8orf48,
IGFBPL1, ABCA6, NPY6RP, ACSBG2, DLGAP2, CHRM1, C1QC, IFIT5, ENAM, PCSK2, RGL4, ALOX12B, SPINT3, KCNN2, KIAA0087, S100A7, NRG3, PTPRZ1, HDX, TMEM61, SYT14, CD1B, MAP4K2, DAGLA, MAP1LC3C,
TTLL6, ZNF99, OR1D5, HTR1D, GFAP, OR2W1, CIMIP1, DYNLT5, PLA2G4A, LOC100294362, VNN2, CYFIP2, IFI44L, DUSP21, TRPV4, HSH2D, SYCN, GAPDHS, KIAA1755, CYP4F12, DPH3P1, THBD, SLC40A1, PRDM9, HAND1,
HAR1A, KRT5, VPS37D, TNNT1, CD14, TAAR3P, P3H3, ST6GALNAC6, MVD, TMEM156, TPPP3, IQUB, RIPOR3, GPR183, KCTD12, ZSWIM2, SNX31, PRSS27, SLC17A3, DEFB122, TMPRSS2, ETV2, PLSCR1, USH2A, MYO1F,
LOC200772, MLC1, MTPN, SLC25A24, DGCR6L, ADA2, LOC728024, ZYG11A, BDNF, HNRNPA3P1, DDX60L, ATP8B3, FAP, CIMIP6, GPR146, SUSD5, GJB5, PCSK1, NGFR, CLCA2, DIRAS3, GARIN6, SHISA3, GH2, GAB4,
ENPP7, HSD17B7P2, MEP1A, NAA50, MYOZ2, SLC6A20, PNOC, KLRC3, DMRTA1, CFAP47, MX2, FBLL1, ABCC6P1, C1QTNF2, CYP2S1, LINC02870, R3HDML, C11orf16, CD70, COX6B2, ACSM2B, KIRREL3, CDH15, IRGC, CHST8,
XIRP1, ARHGAP4, PTCH2, PROK2, TMEM127, GDAP1L1, APBB1, LHCGR, JAKMIP3, ZNF705G, RBM24, PROC, NLRC4, ADGRD1, OR51M1, RTP3, NT5M, MORN3, LHFPL5, MGC16025, SEL1L2, SNORA37, CDH3, HSPB9, ZNF404,
SP110, ZNF865, LRRC18, DNER, NLRP10, RASAL3, RAB9BP1, KCNJ11, ANGPTL7, GLP2R, ZNF781, SORCS3, ARC, PPIEL, SLC1A3, SCG5, FAM184B, SNRPN, CXCL13, RAVER2, KLK6, ATAD3C, H1-9P, PARP12, GNMT,
NOBOX, VRTN, POU1F1, CHRNA9, CCDC157, TMEM114, ELANE, B3GALT5, SLC7A4, ITIH1, SLC47A2, EPHX2, CAVIN3, SRMS, PPBP, LOC100128164, FBXL9P, MTNR1B, DIO3, DNASE1L3, MYOC, LRRC32, SFRP5, PDCL2, PEG3-AS1
